Genes Down-Regulated In Amyotrophic Lateral Sclerosis Markers In Human Cervical Cord GSE26927
Mus musculus, Enrichr library HDSigDB Mouse 2021

Study: GSE26927
Set type: gene signatures collected for Huntington's disease research
Resource: https://www.hdinhd.org/

Genes (235):
Arpin, Adamtsl3, Wdcp, Mgp, Mettl4, Pop5, Ahsp, Thra, Wdr35, Pnkd, Pou3f2, Erbb3, Calcoco1, Klhl3, Naca, Cxcl3, Hes5, Dixdc1, Cstf2t, Uqcr11, Ppa1, Pnmt, Shc4, Gabarapl2, Pld5,
Dynlrb1, Cox11, Cyp2u1, Mybpc1, Cdip1, Crtac1, Tpd52, Stmn1, Rsbn1l, Plpp3, Pgrmc2, Ivns1abp, Gjb2, Vma12, Zc3h14, Cldn9, Rps21, Abhd12, Brk1, Cenps, Rnd2, Cct4, Hspa1a, Ech1, Tcaim,
Plin1, Pcdh9, Sall3, Rprd1a, Shroom2, Fam50b, Lin7c, Wasf3, Mrpl48, Eid1, Vkorc1l1, Pdgfra, Rergl, Fxyd1, Ypel1, Fbxl20, Mrpl27, Lrrn1, Il20ra, Nwd1, H2bc6, Lrch2, Dut, Cct5, Napepld,
Col9a1, Gne, Slc1a2, Ubb, Pih1d1, Ipo5, Washc5, Lmo3, Pcdh20, Pcmtd2, Cog4, Cldnd2, Sp2, Tm7sf2, Defa31, Olig2, Phactr2, Cript, Tmem121, Vipr2, Rida, Cyp39a1, Ldlrad4, Lyrm2, Acy3,
Pigf, Ppp1r3c, Cox20, Cdc50b, Slc27a5, Psme3ip1, H2bc15, Lrp4, Hexim2, Dynll1, Cldn10, Gab1, Morc4, Alg11, Rftn2, Tmem100, Nlgn3, Pin4, Etnppl, Paip2, Tbc1d20, Gpm6b, Fzd9, Ip6k2, Cntfr,
Snx15, Phyhipl, Spcs3, Rpp25l, Gas1, Hcar1, Ndufb3, Ndufa6, Gpr137b, Bbs10, Mlycd, Polr2l, Atpsckmt, H2bc14, H2bc12, Pon2, Prdx2, Rad51c, Ctdspl, Dclre1a, Hibch, Tasor, Isoc1, Ajap1, Rtl6,
Cpq, Uqcr10, Fam180a, Hoxd4, Gatm, Rbm4b, Rbm15b, Dmrt2, Pdzd2, Polr3b, Timm21, Slc6a1, Hspa1b, Rpl28, Kcnk12, Sgcb, Ankrd46, Comt, Psma2, Abat, Sertad4, Trim13, Mapda, Cd226, Brpf3,
Phpt1, Use1, Cipc, Brd7, Sowaha, Fmc1, Lhpp, Bccip, Stimate, Atp1a2, Gpr142, Kbtbd3, Mtarc1, Mrpl18, Hoxb2, Clec11a, Hikeshi, Atpaf1, Ext2, Ubc, Hr, Tsc1, Dad1, H2bc21, Tfdp1,
Ncam2, Slc25a48, Gsn, Ly6g5c, Ube2l3, Sgce, Cyp26b1, Ccdc121rt2, Mxi1, Ppm1d, Ahcyl2, Pmepa1, Zfp3, Tbck, Ccn3, Vipas39, Bnip3, Apba2, Mras, Rwdd3, Mff, Pcbd1, Lpar1, Pdzrn4, Ptprk,
Vps72, Sap130, Emilin3, Il17rb, Thyn1, Scin, Thap2, Sox21, Hsd17b6, Rgcc
